Organism: Homo sapiens
Source: Enrichr library LINCS L1000 Chem Pert
Set type: genes differentially expressed after treatment with a drug or compound
Resource: https://clue.io/

Up-regulated or higher (72):
ADH5 ADRA2A AMDHD2 ARHGAP19 ARHGAP28 ARRB2 ASAP2 ATP1A1 ATP2B1 ATP6V0E1 ATP9A AURKA BAHCC1 BBS10 BCLAF1 BMP3 BTC C11orf71 CA14 CAPN10 CCDC59 CDT1 CEACAM1 CFLAR CHD8
CORIN CYLD CYP3A43 DKK3 DTNB EIF5B ENTREP3 ESR1 ESS2 GFAP GPC5 GRIK1 HTR5A IMPG1 ITCH ITGB2 JPT2 KCNJ3 L1CAM LAMB4 LOX MTMR1 NEU2 NRF1 OGFRL1
PRCP PRDX1 RAC2 RASGRF1 RETREG2 SLC27A3 SMNDC1 TCF12 TMT1A TNFRSF11B TNPO2 TPI1 UBE2C XK ZKSCAN5 ZNF148 ZNF783 ZNF787 ZNF79 ZNHIT2 ZNHIT3 ZNHIT6

Down-regulated or lower (53):
TADA3 FOXG1 ILK CACNB2 COL10A1 KDM4A DICER1 ELAVL1 CYP2E1 CEACAM5 ABCA2 AK2 FN1 MACF1 KXD1 AIF1 BMP2 IL17RC NOX1 EML3 SYNRG C3 CALM1 PTK2B JMJD7
ERBB2 TRIB3 ARHGEF6 ZNF586 HFE CENPC TMEM267 RFC2 HAB1 MAPKBP1 SLC19A4P HSPH1 UBR7 MELK ZNF862 CBLL1 EIF3A FASTKD2 LYRM1 CLN5 GZMK AGFG2 DYNC2LI1 NR3C1 CMAS
PHGDH AFF3 IGHM

Gene list: CPC005 A375 6H-helveticoside-10.0
